# CPC006 HA1E 24H-cyclosporine-10.0

Organism: Homo sapiens
Source: Enrichr library LINCS L1000 Chem Pert
Set type: genes differentially expressed after treatment with a drug or compound
Resource: https://clue.io/

Up-regulated or higher (54):
ACSF2 ACTL7A ADH5 ALG12 AOX1 ARFIP1 ATXN2L CASP6 CDC14A CEP104 CLN8 CNPY3 DTL EDA EIF2B3 FBXO7 HSPH1 HUS1 IFT74 IGHM INF2 ING1 INO80B ITGB1BP1 ITGB5
JUN KCNK5 LILRB3 LOC100508797 NPBWR2 NPDC1 OSBPL7 PATJ PMP22 RBM15B SNCA ST8SIA3 TTC23 WASHC3 ZNF783 ZNF787 ZNF79 ZNF839 ZNF84 ZNF93 ZNHIT1 ZNHIT2 ZNHIT3 ZNHIT6 ZNRF4
ZP2 ZRSR2 ZSCAN12 ZYX

Down-regulated or lower (24):
- ABCC3 (ATP binding cassette subfamily C member 3)
- ACSL5 (acyl-CoA synthetase long chain family member 5)
- BAP1 (BRCA1 associated deubiquitinase 1)
- BATF (basic leucine zipper ATF-like transcription factor)
- BCL2 (BCL2 apoptosis regulator)
- CBFA2T2 (CBFA2/RUNX1 partner transcriptional co-repressor 2)
- CCDC92 (coiled-coil domain containing 92)
- CD6 (CD6 molecule)
- CEP135 (centrosomal protein 135)
- DHRS2 (dehydrogenase/reductase 2)
- DPYD (dihydropyrimidine dehydrogenase)
- DSG2 (desmoglein 2)
- FAM120A (family with sequence similarity 120 member A)
- GADD45B (growth arrest and DNA damage inducible beta)
- GARRE1 (granule associated Rac and RHOG effector 1)
- GRM1 (glutamate metabotropic receptor 1)
- HADHA (hydroxyacyl-CoA dehydrogenase trifunctional multienzyme complex subunit alpha)
- IGFBP1 (insulin like growth factor binding protein 1)
- IGFBP2 (insulin like growth factor binding protein 2)
- LAMB4 (laminin subunit beta 4)
- LDAH (lipid droplet associated hydrolase)
- LHCGR (luteinizing hormone/choriogonadotropin receptor)
- PPWD1 (peptidylprolyl isomerase domain and WD repeat containing 1)
- XBP1 (X-box binding protein 1)
